# ETC-206_SNU-423

Organism: Homo sapiens
Source: Harmonizome dataset Tahoe Therapeutics Tahoe 100M Perturbation Atlas
Set type: drug perturbation
Association: gene-drug perturbation associations by differential expression of gene following drug perturbation
Measurement: gene expression by RNA-seq

ETC-206 perturbation in SNU-423 cell line (Tahoe Therapeutics)

Increased expression (100):
HSP90AB1, AKAP12, MYH9, AHNAK, CD44, VCAN, COL6A3, VIM, BASP1, LDHA, EEF2, ENO1, SFTPA2, PLOD2, ITGA2, BNIP3, LOC102724023, SOD2, STC1, GLIS3, NPM1, ZBTB38, MACF1, HSP90AA1, KYNU,
BICC1, DST, MARCKS, TMSB4X, APLP2, TIPARP, ASPH, APP, RND3, HIVEP2, ETS1, HDAC9, HMGA2, UGCG, PLIN2, RPS4X, PGK1, NAP1L1, CTSB, IFIT3, PARP14, CALR, FTH1, CANX, SPTBN1,
SERPINE1, SQSTM1, TXNIP, SMAD3, VEGFA, B2M, HSP90B1, EIF2AK2, EXT1, ZSWIM6, THBS1, SPARC, IRAK2, HIF1A, ARRDC3, PNRC1, ABCA1, HSPA8, NR3C1, ANXA2, USP9X, FN1, ADM, ATP2B1, CDH13,
MT1X, ITGA3, SOX9, SYNJ2, THBS2, PCBP2, SDC4, EIF4A1, EIF1, OSBPL8, EIF4G2, HNRNPU, MYOF, ARL4C, TRIM55, BNIP3L, HLA-E, DYNC1H1, CUL4B, IFIT2, EEF1A1, SFRP1, MXI1, WWTR1, NHS

Decreased expression (100):
- PDE10A (phosphodiesterase 10A)
- IGFBP3 (insulin like growth factor binding protein 3)
- NDRG1 (N-myc downstream regulated 1)
- EGR1 (early growth response 1)
- RTN4 (reticulon 4)
- GAPDH (glyceraldehyde-3-phosphate dehydrogenase)
- ZCCHC7 (zinc finger CCHC-type containing 7)
- FRMD4A (FERM domain containing 4A)
- RPL37A (ribosomal protein L37a)
- SBF2 (SET binding factor 2)
- RPL35A (ribosomal protein L35a)
- MKI67 (marker of proliferation Ki-67)
- RPS3 (ribosomal protein S3)
- CENPF (centromere protein F)
- JMJD1C (jumonji domain containing 1C)
- TGFBI (transforming growth factor beta induced)
- UBE2E2 (ubiquitin conjugating enzyme E2 E2)
- POLR2A (RNA polymerase II subunit A)
- RPL31 (ribosomal protein L31)
- SLC38A2 (solute carrier family 38 member 2)
- RPL9 (ribosomal protein L9)
- RPLP2 (ribosomal protein lateral stalk subunit P2)
- TANC2 (tetratricopeptide repeat, ankyrin repeat and coiled-coil containing 2)
- RPS17 (ribosomal protein S17)
- TOP2A (DNA topoisomerase II alpha)
- ATXN1 (ataxin 1)
- TIMP2 (TIMP metallopeptidase inhibitor 2)
- CTSD (cathepsin D)
- RPS13 (ribosomal protein S13)
- NF1 (neurofibromin 1)
- TMSB10 (thymosin beta 10)
- SMC4 (structural maintenance of chromosomes 4)
- TAS2R14 (taste 2 receptor member 14)
- RBMS3 (RNA binding motif single stranded interacting protein 3)
- NABP1 (nucleic acid binding protein 1)
- CEP95 (centrosomal protein 95)
- MARCHF7 (membrane associated ring-CH-type finger 7)
- METTL15 (methyltransferase 15, mitochondrial 12S rRNA N4-cytidine)
- KIF4A (kinesin family member 4A)
- ANKIB1 (ankyrin repeat and IBR domain containing 1)
- SUPT3H (SPT3 homolog, SAGA and STAGA complex component)
- CLIC4 (CLIC family member 4)
- PAPPA (pappalysin 1)
- TAX1BP1 (Tax1 binding protein 1)
- RPS12 (ribosomal protein S12)
- KCNMA1 (potassium calcium-activated channel subfamily M alpha 1)
- PTMA (prothymosin alpha)
- TRPC4AP (transient receptor potential cation channel subfamily C member 4 associated protein)
- RPS25 (ribosomal protein S25)
- RPL36 (ribosomal protein L36)
- RPS29 (ribosomal protein S29)
- COL8A1 (collagen type VIII alpha 1 chain)
- ZFAND3 (zinc finger AN1-type containing 3)
- ATXN2 (ataxin 2)
- TRPC1 (transient receptor potential cation channel subfamily C member 1)
- SCARB1 (scavenger receptor class B member 1)
- SETD5 (SET domain containing 5)
- TAPBP (TAP binding protein)
- KMT2C (lysine methyltransferase 2C)
- RPS16 (ribosomal protein S16)
- PLEKHA5 (pleckstrin homology domain containing A5)
- LRRC7 (leucine rich repeat containing 7)
- ITCH (itchy E3 ubiquitin protein ligase)
- KLF7 (KLF transcription factor 7)
- YEATS2 (YEATS domain containing 2)
- GFPT1 (glutamine--fructose-6-phosphate transaminase 1)
- FRMD5 (FERM domain containing 5)
- COG5 (component of oligomeric golgi complex 5)
- AKT3 (AKT serine/threonine kinase 3)
- FRMPD4 (FERM and PDZ domain containing 4)
- TPX2 (TPX2 microtubule nucleation factor)
- SAMD4A (sterile alpha motif domain containing 4A)
- CASK (calcium/calmodulin dependent serine protein kinase)
- RPL13A (ribosomal protein L13a)
- GGNBP2 (gametogenetin binding protein 2)
- FBXL2 (F-box and leucine rich repeat protein 2)
- RPS19 (ribosomal protein S19)
- ARF4 (ARF GTPase 4)
- WDR44 (WD repeat domain 44)
- ASH1L (ASH1 like histone lysine methyltransferase)
- RAD51B (RAD51 paralog B)
- MYO9A (myosin IXA)
- RASA2 (RAS p21 protein activator 2)
- SLC41A2 (solute carrier family 41 member 2)
- TMEM41B (transmembrane protein 41B)
- ADAM12 (ADAM metallopeptidase domain 12)
- RBCK1 (RANBP2-type and C3HC4-type zinc finger containing 1)
- DIAPH2 (diaphanous related formin 2)
- TBC1D22A (TBC1 domain family member 22A)
- DNAAF9 (dynein axonemal assembly factor 9)
- RPS27 (ribosomal protein S27)
- MAP1B (microtubule associated protein 1B)
- RPS24 (ribosomal protein S24)
- SEMA3A (semaphorin 3A)
- GBE1 (1,4-alpha-glucan branching enzyme 1)
- DIAPH3 (diaphanous related formin 3)
- KLHL24 (kelch like family member 24)
- ARID2 (AT-rich interaction domain 2)
- SCD (stearoyl-CoA desaturase)
- MON2 (MON2 regulator of endosome-to-Golgi trafficking)
